# RBFOX2 (DataSet_02_139)

Organism: Homo sapiens
Source: KnockTF
Method: differential expression after knockdown or knockout of a transcription factor or cofactor; direction is not given

Most changed genes, in the source's order (500):
SLCO3A1, ZNF516, CD274, ADAP2, ZNF781, SEC14L5, ATL1, PROM2, APC2, PKD1L1, NPY1R, SYCE1L, TNC, SCUBE2, C1orf21, ZC3H11D, PDE4D, ADRA1D, TG, SPTBN5, DUOX2, CARNS1, GPR4, ZNF793, GNAO1,
PHF21B, PI15, MYOZ3, ARMC3, ST6GALNAC3, SLC4A5, PROX1, CSGALNACT1, SCG5, SLFN13, FRMPD1, CRISPLD2, LARGE1, CCDC148, XIRP2, MN1, ENPP1, NFAM1, APOA2, TPRXL, SELENOV, ASB16, KNDC1, ADAMTS17, SLC7A7,
SLC25A34, ATP1A2, TDRD9, SLIT1, CCDC154, C2orf72, EBF4, GLS2, PURG, LIAT1, ADAM32, CCL2, EPB41L4A, UACA, CLMN, ADCY5, B3GNT3, INCA1, TNFSF12, JAML, ATP8B4, CYP4F3, GHRL, KCNG1, LRP2,
NLRC5, SLC26A7, ZBTB8A, PRTG, SIRPB2, LEKR1, MFAP3L, PALM2AKAP2, LIF, ZNF385B, DGKG, PPP1R3C, TMTC1, NLRP3, PRKN, POPDC2, NPHS1, PADI4, TNFRSF10C, ISX, ARHGAP10, SYN3, PSORS1C1, RRAGD, SLC9A7,
ATP8B1, RPH3A, ZNF541, TNFRSF11A, CLVS2, PLEKHG4B, SLC2A6, FHIP1A, CSPG4, SLC26A9, MYT1, CES1, LYPD4, DACH1, RELB, TPD52, PLPP3, RNASE4, CHST15, ARTN, PLXNC1, CDHR2, TRPV5, LRRC36, CARMIL3,
SDC2, CT47B1, FGD1, F3, SPARCL1, PRR5L, ATP10D, SNORC, C1orf54, ARG1, STAT4, BHMT, CPE, TNS3, DRD2, ZFP28, TNFRSF6B, AHNAK2, PFN2, ST8SIA5, SERPINE2, MTTP, GABRA2, ELF3, HAP1,
SAMD11, GTF2A1L, G0S2, TYMP, COL28A1, SEMA3G, SLC41A2, TMEM169, SLC49A3, C2orf78, RECK, SPATA21, HSF2BP, HES2, ESR1, SLC6A4, LDB3, SLC45A2, SEMA3E, EPS8L3, LRRC7, PLEK, RASSF8, KLHDC7B, SLC2A10,
MAT1A, LAMB4, DLGAP3, LRFN5, HR, LGI4, SH2D1A, MALL, CATSPERB, PMFBP1, TMEFF1, CIMAP1D, GREB1, ZNF837, SERF1A, PDLIM2, IL5RA, LHX3, ABCC11, CRB1, BMP6, OTOA, SLAMF8, SH2B2, COL3A1,
TNFRSF4, MAGED4B, CASP4, NOX5, S100A5, FRMD6, PRSS38, SCNN1A, PRSS50, FER1L4, SERPINB8, ARL17B, FXYD7, TBC1D3B, FBXO43, GEM, DRC3, IQCN, ALDH3B1, RAD21L1, CD163L1, DUOX1, POF1B, CD101, PLEKHB1,
TNS4, GPT, GATM, ALDH3A2, CXADR, PGAP1, CYP26B1, IFFO1, CLCA1, RUNX3, EPHA8, SLC14A1, NCCRP1, DRD4, FAIM2, HESX1, KIT, MTRNR2L8, ADCY1, PARD6G, MARVELD3, PKD2, TPRN, PGM1, MCHR1,
CKAP4, CCDC85B, SOX15, PRAM1, ALPL, HAPLN2, MASP2, LOC440028, ULK4, HSD17B7P2, ITGA7, RBFOX2, ADAT3, ACTA2, HBB, LIPC, PARP15, C2, VCAN, RASGRF1, NECTIN1, NEDD9, RASGRF2, CNN3, TNFSF4,
FITM1, ADCY10, OAZ3, TTBK1, HMGA2, SEMA3D, SH3RF1, ADAMTS9, NLRP7, KIF5C, NSG2, NKPD1, CFAP299, ZFP2, CES1P1, MGAM, LOC93432, AMIGO3, ANKRD33, CXCL16, TCF24, IL17B, FAM86B2, PHYHD1, RIN3,
H2AC19, MUC4, ZFP37, SYNPO2L, CGN, SPDYA, FAM41C, CXorf58, COL6A2, MDH1B, GPR19, IRS1, CATSPER2P1, FGF21, MTUS2, EPS8, TEKT5, LRRC2, PIWIL3, DPYD, ADRA2B, FES, HHIPL2, DCN, OTOF,
GCNT1, GAL3ST1, ESRP1, TSSK4, CAGE1, ARL4C, TRIM73, CLIP3, MAFA, HTR1D, SCNN1D, METTL27, SOX4, PRR7, DDAH1, IGF2, CNTNAP2, DNAH10, OCLN, ANKRD37, NKAIN1, RNASE6, GPX1, SLC2A14, GDF2,
CNGA4, ACVRL1, MMEL1, ESPNL, CRIPTO, PARP10, OTOP2, NR3C2, SP5, STON1-GTF2A1L, CFHR3, PKD1L2, LAMP3, CTNNA2, ABCB11, NAALAD2, PRPH2, F10, KCNMB4, NLRP11, GPR132, SPATA31J1, TBC1D29P, ZNF345, COL9A1,
GJC3, TMC4, PYY, GLRA3, TWIST1, FAM138D, TTC22, NECAB2, SOX13, CELP, TTYH2, RGS9, LY6G6F, ZNF415, FGFR1, PDE6G, CEACAM21, STAMBPL1, PTX3, ASCL2, ZFHX2, COL6A1, DOCK10, DISP1, ZNF22-AS1,
DNAAF8, ODAD3, C1QTNF5, LRRC25, CAMK2A, MORN3, COL21A1, TAPBPL, PIH1D2, SULT1C4, CALN1, HLA-B, RIPK3, BCL2A1, GTF2IRD2, DUSP15, HDC, BICDL2, LRRC32, FANK1, SOX18, FBXL17, DOP1B, CEND1, GRAMD1B,
PLXNA2, CLUL1, SUSD2, THBS4, ATP8A1, SYNE1, MYH11, MSI1, ARK2C, FBXO15, RBMS1, CLSTN2, PDE9A, IGFN1, ITGA2, GDF9, ATCAY, SHE, PYGO1, SLFNL1, ZNF556, CALB2, RAB40A, OVOL1, CATSPERE,
BACE2, PGPEP1L, GPR173, DNAJB13, SBK1, PAX5, CYRIA, SCAMP5, KIF4B, C12orf75, POU5F2, FER1L5, LOC100130950, TNFRSF14, L1CAM, S100A14, FABP6, TCL1A, PLAAT3, C7orf25, CD69, FLJ21408, ARHGAP23, LY6G5C, LETM2,
TNFSF10, DMRTC2, SYNPO, ALOX12, CELA2B, FSTL4, RAPGEF4, CFAP96, NPW, GASK1B, RPSAP9, RAB27B, MYH7B, DRC10, TKTL1, IL12A, TRDN, HES4, MS4A4A, LSP1, ROPN1L, MYO5B, SPOCK2, SIGLEC9, BAAT
